# Arid1a (DataSet_11_004)

Organism: Mus musculus
Source: KnockTF
Method: differential expression after knockdown or knockout of a transcription factor or cofactor; direction is not given

Most changed genes, in the source's order (500):
Wif1, Hamp2, H19, Dio3, Ube2u, Thrsp, Ces1f, Grin3b, Kif2b, Wfdc2, Orm2, Orm1, Igf2, Pde9a, Ces2g, Ttc39a, Olig1, Sertad4, Serpina3k, Dnajb3, Atp4b, Ifi27l2b, Adra2a, Clmn, Dusp14,
Caln1, A930001A20Rik, Cyp4f14, Pdxdc1, Cdhr2, Sdr9c7, Cyp2a4, C4b, Cep152, Mfsd2a, Apol9b, 4930579F01Rik, Sult3a1, Cyp2a5, Tjp3, Cd276, Sntg2, 5033406O09Rik, Mug1, 3110070M22Rik, Bex1, Por, Or1b1, Mup1, Slc13a4,
C730027H18Rik, Mup9, Pde6c, Hao2, Corin, Nphs2, Tmc5, Slc10a2, Cyp2u1, Fabp5, Akr1c18, Akr1b7, Mb, Rnase1, Glis1, Eppk1, Tmed6, Apoc3, Orm3, Mug2, Slc2a5, Raet1a, Rhbg, Stard6, Wfdc12,
Scara5, C9, Sdr16c5, Wnk4, Dsg1c, Slc22a1, Acta1, Serpina4-ps1, Cyp7b1, Clps, Mup4, Or8b1d, Aqp4, Ppp1r2-ps9, Ankrd1, Stfa1, Myl1, Cabyr, Dio1, Prss44, Pou2af2, Slc22a7, Atp2c2, Cela3b, Mup5,
Tnfaip8l1, Lipg, Cyp2c55, Treh, Or13d1, Tmprss2, Zfp1005, Afp, Cyp24a1, Cidea, Sult2a6, Cyp2d13, Actn2, Mthfsd, Or4c110, Maff, Krt15, St3gal2, Ces1g, Prodh, Sult2a5, Tff3, Ckmt2, Vmn1r171, Adh6-ps1,
Fmr1nb, Rsph4a, Raet1e, Syngr1, Tnnt3, Cpa1, Stx1a, Cpb1, C4a, Hsd3b1, Pctp, Sult1c2, Sult5a1, Plekhg6, Mstn, Cox8b, Tpo, Rgs20, Chac1, Or5p54, 4930511M06Rik, S100g, Atp6v1c2, Esr1, Shisa2,
Lrtm1, Acsm2, Pgam2, Sln, Bex2, Tiam2, Enho, Slc43a1, Ren2, Slc1a2, Serpina3a, Pllp, Serpina7, Klk1b4, Axin2, Pbk, Ces2b, Lce1e, Ugt2a3, Lmod3, Sult1e1, Entrep2, Stfa2l1, Esco2, Or1e32,
Crct1, Abcb1a, Efhc1, Gal3st1, Slc25a4, Lcn3, Hamp, Fabp3, Actn3, Lin7b, Il1f10, 4930564D02Rik, Krt4, Glyat, Oas1d, Nkapl, Tcap, Tuba8, Arid3a, Or6k2, Hmx3, Camk1d, 2310001K24Rik, Reg2, Cfap144,
Rhox11, Gria3, Clec2h, Myh6, Grem2, Robo3, Abcc3, Rhd, Mme, Gna14, Efna3, Ces1e, Elovl3, Stfa2, Myh1, Mt1, Serpina3n, Cxcl1, Magee1, Cacna1d, Tnni2, Lepr, Pnma3, Tmt1b, Enpep,
Tdo2, 1600029O15Rik, Prss2, Mrap, Gpr27, Elmod3, Usp2, Higd1c, Dio3os, Tnfrsf19, Il1rn, Syt4, Gm16897, Dmc1, Kctd15, Or2y3, Aspg, Mas1, A930017M01Rik, Calml3, Hmgcs1, Arsg, Ptprg, Lhpp, Slc3a1,
Cox6a2, Il23r, Inhbe, Slc41a2, Cyp26b1, Slurp1, Apon, Lrp3, Egr2, Hhipl2, 4933405D12Rik, Abcg2, Apol9a, 9330159M07Rik, Sec14l4, Apol7c, Lrg1, Hsd17b6, Enc1, 1700016G22Rik, Gpr6, Ugt3a2, Cyp2c54, Bhlha9, Inhbc,
Tmem54, Col5a3, Plekhf1, Vnn1, A730008H23Rik, Fez1, Cd1d1, Tnnc2, Slc26a9, Cox4i2, Mup8, Slc22a4, Mybpc1, Wipf3, Gprasp2, Defb14, Zfp365, Rims3, Myh2, Vmn1r24, Slc41a3, Or10d5j, Cyp2a12, Ang2, D16Ertd472e,
G0s2, Mcm10, Hacl1, Olr1, Omd, Cnnm1, Adprh, Or5m3, Nat8, Or2ad1, Rnase9, Nfe2, Slc17a8, Zfp389, Gng8, Ppm1j, Cpne2, Arhgef33, Slc2a12, V1rd19, Rpap3, Bex4, Htr1a, Smpx, Mcoln2,
Cyp2c39, Ppp1r3g, Mmp3, Cldn8, Or8d6, Vil1, 2200002D01Rik, Brip1, Or51a5, Degs2, A230056P14Rik, Tmc7, Bdh2, Tnfrsf13c, Aldh1a2, Mst1r, Or13c7, Tpmt, Cyp4a31, Rims4, Plcxd1, Ugt3a1, Krtdap, Egr1, Lysmd2,
Or4d11, Fam25a, Slc45a3, B430319G15Rik, BC024139, Ca5a, Slfnl1, Gpt2, 6530411M01Rik, Rab6b, Eif2s3y, Or1aa2, Apobec2, Myh7, Tmem212, Plk5, Chlsn, Slc13a3, Tsku, Lrrc10, Ankrd2, Igfbp1, Epha4, Gm128, Or51f23,
Rps6kl1, Tbx1, A2m, Fmo3, Metrn, Or8c13, Or14j8, Crip2, Prg2, Crygn, Cyp4a14, Dnajc12, Or5k1b, Fbxo17, Or5w17, Prss57, Dusp26, Slc22a28, Slc6a9, Cx3cr1, Ppil6, Tmem278, Itpka, Acly, Cst8,
Dnaja4, Espn, 1810053B23Rik, Mup3, Gpr135, Slco1a1, Pdilt, Asb5, Amy2a5, Id1, Nqo1, Kcnk16, BC051665, Csrp3, Myot, B230319C09Rik, Slc6a19, Slc34a2, 1700110I01Rik, Gsta1, 4933438K21Rik, Aox1, Or5ak25, Ren1, Whrn,
Krt13, Baat, S100a8, Slco2a1, Defb42, Pgpep1l, Pkhd1, Lgi4, Vmn1r51, Id3, Egfbp2, Or2g7, Glod5, 2310002F09Rik, Glt28d2, Cdx2, Mip, Pcdhb7, Plin4, Aplp1, Prnd, Spdyaos, Tex13a, Ptn, Rcan1,
Asb2, Epdr1, Or8b41, Mtmr11, Tulp2, Ppl, Dnajb8, Cd209d, Mug7-ps, Mylpf, Pnliprp1, Tmsb15a, Mex3a, Rimkla, Defb1, C730036E19Rik, Rxrg, S100a9, Igfbp2, Lrrc4, Ghrhr, Cyp4a12a, Mpz, Gpr12, Scn11a,
4931419H13Rik, Syt5, Penk, Pkdcc, Ddc, Zfp939, Sema5b, Prss3, Cldn1, Ucp1, Tbc1d8, AI854703, Prss3b, Ces3b, Ugt2a1, Or7g21, Neurod4, Tas2r107, Galp, Or9g20, Or1e1, Ankrd33b, Foxc2, Ccdc38, Mmp8
